Organism: Homo sapiens
Source: Harmonizome dataset Tahoe Therapeutics Tahoe 100M Perturbation Atlas
Set type: drug perturbation
Association: gene-drug perturbation associations by differential expression of gene following drug perturbation
Measurement: gene expression by RNA-seq

Increased expression (100):
EPB41L1 PLEC MYH9 GBP2 MBNL2 SEMA5A KRT6A NCOA3 AHNAK2 PARP14 IFI44L ABCA1 IL1RAPL1 B4GALT5 EGFR PLAT GPRC5A MXRA5 ITGB8 FLNA DPYSL3 HIVEP2 SAMD9 RPL3 TGM2
PLA2R1 DHRS3 SLC45A4 SMAD3 EHF FLG SSBP3 UBE2H GBP4 TNFAIP2 IFI44 MX1 KIF16B SPATS2L SOD2 SLC6A6 RNF152 FAT2 SEPTIN9 IFIT2 DPY19L1 PRELID2 PLPP1 IFIT1 GUCY1A1
C1D ZFAND5 NCOR2 PARP9 LAMA5 PLEKHA1 BCL9L PELI2 MEGF6 LIMK2 APOL1 GPRC5B PPL JPH2 LRP1B AOPEP NUMA1 EPSTI1 AUTS2 EPS8 ARID5B GBP1 CARMIL1 APOL2 TRIM22
CFB ADAR ZBTB20 TAPBP APOL6 EEF1A1 SGMS1 UACA THBS1 PLXNB2 HERC6 GLYAT GFPT2 OAS3 MYO18A MX2 CEP250 DAND5 CLDN1 DAPK1 DDX60L PTGIS PLCE1 SAMD9L NFE2L1

Decreased expression (100):
- CD55 (CD55 molecule (Cromer blood group))
- FLNB (filamin B)
- GAPDH (glyceraldehyde-3-phosphate dehydrogenase)
- NDRG1 (N-myc downstream regulated 1)
- STC1 (stanniocalcin 1)
- TIMP3 (TIMP metallopeptidase inhibitor 3)
- TMSB10 (thymosin beta 10)
- ITGA6 (integrin subunit alpha 6)
- PTMA (prothymosin alpha)
- CD44 (CD44 molecule (IN blood group))
- MTSS1 (MTSS I-BAR domain containing 1)
- EMP1 (epithelial membrane protein 1)
- TPT1 (tumor protein, translationally-controlled 1)
- ITGA2 (integrin subunit alpha 2)
- PALM2AKAP2 (PALM2 and AKAP2 fusion)
- HSP90B1 (heat shock protein 90 beta family member 1)
- RPS6 (ribosomal protein S6)
- S100A10 (S100 calcium binding protein A10)
- RPS21 (ribosomal protein S21)
- NAMPT (nicotinamide phosphoribosyltransferase)
- RICTOR (RPTOR independent companion of MTOR complex 2)
- ANXA2 (annexin A2)
- ENO1 (enolase 1)
- MT2A (metallothionein 2A)
- HSPA5 (heat shock protein family A (Hsp70) member 5)
- TMSB4X (thymosin beta 4 X-linked)
- RPS8 (ribosomal protein S8)
- ATP1B1 (ATPase Na+/K+ transporting subunit beta 1)
- RAI14 (retinoic acid induced 14)
- MBNL1 (muscleblind like splicing regulator 1)
- ST3GAL6 (ST3 beta-galactoside alpha-2,3-sialyltransferase 6)
- LRRFIP1 (LRR binding FLII interacting protein 1)
- PSD3 (pleckstrin and Sec7 domain containing 3)
- GNAS (GNAS complex locus)
- ASPH (aspartate beta-hydroxylase)
- RPLP1 (ribosomal protein lateral stalk subunit P1)
- GOLGA4 (golgin A4)
- B2M (beta-2-microglobulin)
- RPLP2 (ribosomal protein lateral stalk subunit P2)
- LDHA (lactate dehydrogenase A)
- MYO10 (myosin X)
- PGK1 (phosphoglycerate kinase 1)
- LMNA (lamin A/C)
- RBM39 (RNA binding motif protein 39)
- DUSP6 (dual specificity phosphatase 6)
- RPL11 (ribosomal protein L11)
- PODXL (podocalyxin like)
- SLC35F3 (solute carrier family 35 member F3)
- RPS24 (ribosomal protein S24)
- POTEF (POTE ankyrin domain family member F)
- YWHAB (tyrosine 3-monooxygenase/tryptophan 5-monooxygenase activation protein beta)
- TRIO (trio Rho guanine nucleotide exchange factor)
- HIVEP3 (HIVEP zinc finger 3)
- CANX (calnexin)
- MACF1 (microtubule actin crosslinking factor 1)
- RPS13 (ribosomal protein S13)
- SPAG9 (sperm associated antigen 9)
- YWHAZ (tyrosine 3-monooxygenase/tryptophan 5-monooxygenase activation protein zeta)
- MEF2A (myocyte enhancer factor 2A)
- SQLE (squalene epoxidase)
- ZEB1 (zinc finger E-box binding homeobox 1)
- RPL35A (ribosomal protein L35a)
- IGF2 (insulin like growth factor 2)
- CDK6 (cyclin dependent kinase 6)
- HM13 (histocompatibility minor 13)
- MAP4K4 (mitogen-activated protein kinase kinase kinase kinase 4)
- NAP1L1 (nucleosome assembly protein 1 like 1)
- S100A6 (S100 calcium binding protein A6)
- HMGA2 (high mobility group AT-hook 2)
- RPL34 (ribosomal protein L34)
- LOC112694756 (uncharaterized LOC112694756)
- MORF4L2 (mortality factor 4 like 2)
- CALU (calumenin)
- KMT2E (lysine methyltransferase 2E (inactive))
- RPS19 (ribosomal protein S19)
- ADAMTS16 (ADAM metallopeptidase with thrombospondin type 1 motif 16)
- RPL12 (ribosomal protein L12)
- TOP1 (DNA topoisomerase I)
- ARL6IP1 (ARL6 interacting reticulophagy regulator 1)
- ERC2 (ELKS/RAB6-interacting/CAST family member 2)
- FOXP1 (forkhead box P1)
- CAV1 (caveolin 1)
- YBX3 (Y-box binding protein 3)
- RPS25 (ribosomal protein S25)
- PRRC2C (proline rich coiled-coil 2C)
- ABL2 (ABL proto-oncogene 2, non-receptor tyrosine kinase)
- IRF2BP2 (interferon regulatory factor 2 binding protein 2)
- IFITM3 (interferon induced transmembrane protein 3)
- RASAL2 (RAS protein activator like 2)
- SLC38A2 (solute carrier family 38 member 2)
- RPL8 (ribosomal protein L8)
- FOSL1 (FOS like 1, AP-1 transcription factor subunit)
- ARPC2 (actin related protein 2/3 complex subunit 2)
- KCNMA1 (potassium calcium-activated channel subfamily M alpha 1)
- RAP1B (RAP1B, member of RAS oncogene family)
- RPLP0 (ribosomal protein lateral stalk subunit P0)
- PLS3 (plastin 3)
- HLA-B (major histocompatibility complex, class I, B)
- RPS3 (ribosomal protein S3)
- RPL27A (ribosomal protein L27a)

Set: Trametinib_Hs 766T
Trametinib perturbation in Hs 766T cell line (Tahoe Therapeutics)
